MCUR1
Homo sapiens, Enrichr library LINCS L1000 CRISPR KO Consensus Sigs

Set type: genes differentially expressed after knockdown, knockout, mutation or overexpression of the named gene
Resource: https://maayanlab.cloud/sigcom-lincs/#/Download

Up-regulated or higher (242):
ACP2, ADAMTSL3, ADARB1, ADGRL2, AHSP, ALAD, ANGEL2, ANKRD27, ANXA3, AOX1, AP2M1, APEX1, ARG2, ARMCX1, ARNT2, ATP1A1, ATP8B4, BASP1, BCHE, BRCA1, BTG2, CA2, CAPRIN2, CCNB1IP1, CCR7,
CD40, CDK11A, CEACAM5, CEP57, CES2, CHGB, CHRDL1, CLGN, CLTB, CNN3, COCH, COG7, COL4A5, COL4A6, CS, CSTA, CTSC, CTSH, CX3CL1, CXCL10, CXCL5, CXCL6, DCHS1, DERA, DES,
DHDDS, DHX40, DLST, DMD, DMXL2, DNAJA3, DNAJC12, DPYD, DUOX2, ECHDC2, EHBP1, EIF3D, ELP1, FBL, FCGBP, FKBP4, FLNA, FNBP1, FOXA1, GABRP, GALNT7, GCDH, GMPR2, GOLGA8A, GOLM1,
GPD1L, GPM6B, GPRASP1, GYS1, HAUS4, HDAC4, HEY1, HMG20B, HNRNPA1, HSPA4L, IARS2, IDH1, IL27RA, ISCA1, ISL1, KANK2, KCNN2, KLHDC2, KLHL9, KLK2, KLK3, KPNB1, KRT7, KYNU, LGALS1,
LIMA1, LMNB1, LMO4, LPL, LRCH3, LRIG1, LRPPRC, LRRN3, LTF, LYST, M6PR, MAGEA12, MAGEA3, MAGEA6, MAVS, MEIS1, MEIS2, MEOX2, MFNG, MIA3, MID1IP1, MKNK2, MLF2, MLPH, MMP7,
MRPL4, MSMB, MSX1, MT1M, MUC5AC, MYBPC1, MYL9, NBEA, NBL1, NCAM1, NDN, NEFH, NKX3-1, NME4, NQO1, NSMCE4A, NUP43, NUSAP1, NXN, OLFM4, OXA1L, PAFAH1B1, PAPOLA, PBX1, PBX3,
PCP4, PCYOX1L, PDLIM4, PFKM, PHB2, PIK3CD, PIK3R1, PITPNC1, PKM, PLAC8, PLOD1, POLE3, POLG2, POMZP3, PPOX, PRAME, PRDX2, PRKACB, PRKCA, PRMT1, PRPF4, PRPS1, PRR15L, PRUNE2, PSMD3,
PTGER4, RAD23B, RAD51C, RBM38, RERE, RET, RFC2, RNF167, RNPEP, ROBO1, RPL10, RREB1, RRM2, RTN1, RUNX3, SAXO6, SCGB1A1, SEC16A, SELL, SEMA3C, SEMA4C, SFRP1, SH3YL1, SLC15A2, SLC24A3,
SLC4A1, SLC6A14, SLC6A15, SMAD1, SMARCA1, SMC1A, SNAP25, SNCA, SNRPA, SORD, SOX11, SPOCK2, SRC, SRPX, SRRM1, SSBP2, ST6GALNAC2, SUSD4, SVIL, TBL1X, TENM1, TFF1, TMEM100, TNS1, TOM1L1,
TRIB3, TRIM14, TRMT5, TSPYL5, TUBA1A, TUBB6, TUBD1, TYK2, UBA1, UBR7, USP10, VPS45, WDR7, WWOX, XPO7, ZDHHC6, ZNF266

Down-regulated or lower (246):
NR3C1, RNASET2, ADH1B, PIEZO2, CASP2, TIMM8B, ADIRF, DSP, SPINK1, RHOD, GADD45A, TNFRSF11B, COL11A1, MIF, DLC1, LGALS4, AOC1, MAFG, AHR, PLIN2, IFNGR1, HILPDA, SLC39A8, CA6, MSANTD2,
CD99, DSTN, MZB1, SLIT3, DENND2D, MEF2C, EVI2A, PLK2, STC2, JPT2, FOS, DUSP1, SPRY2, RGS5, HSPA2, CYB5A, AKR1C3, TPSB2, BHMT, FRZB, ADM, PCSK6, SCGB2A1, PTN, PCK1,
ERAP2, RCAN1, KRT8, FAP, PFDN4, SPON1, ARG1, MCUR1, ACAN, ACAT1, PRDX4, AKR1C1, INHBA, MALL, SERPINA5, COL5A2, IGFBP6, AMDHD2, METRN, SST, HGD, AMOTL2, GREM1, EFNA1, LPAR1,
MFAP3L, TUFT1, AGT, VAV3, RRAGC, CLEC2B, CTSD, CDKN1A, APCS, COL10A1, ANXA4, TRAM1, YWHAZ, LRRC15, PTPRD, TMEM176A, BMP4, TNFAIP6, GLIPR1, DNTT, COL14A1, CFB, DOCK9, HSBP1, MFAP5,
HTRA1, BGN, MRPS30, ENPP2, CLEC3B, PPP1CA, DYNLL1, GJA1, F2RL1, GNAI1, SWAP70, CTSO, KLK6, KANK1, KRT18, TPPP3, KDM5D, NNMT, ETS2, RPS27L, NECTIN3, CYP2J2, MMP19, BMP6, CRIP2,
THBS1, ABCA8, ITGBL1, PDLIM5, EPS8L2, TPBG, HSPB8, GPR37, FOLR1, PSMD4, SLC30A1, FGFR3, GRK2, DAB2, IER5, TPD52, CCN2, RCAN2, GPX2, BICC1, CLIC5, KLF10, CHAC1, TRAPPC6A, HP,
MYO6, NCOA2, FST, TM4SF1, BAMBI, TMEM14A, ECM1, UBQLN2, RGS4, LTBP1, UGT2B4, ID4, TMEM176B, ELF3, EIF1AY, KRT20, HOPX, IGF1, LBP, RRAS2, S100A10, AREG, RNF128, COX7A2, RAB11FIP1,
CLIC3, C6, PSMA6, GSTO1, RNASE1, GAS6, ZMAT3, IL1R1, MPC2, ELN, C1R, CDCA4, SH3TC1, TSPAN7, TMEM47, ARAP2, FXYD2, MAST4, GPX3, PTX3, GRB14, COL2A1, TXN, COMP, TEX10,
AMIGO2, NAV3, ACAA2, DEFB1, DYNLRB1, ARTN, LEPROT, TF, PLAAT3, ENY2, KLF6, COXFA4L2, BMP2, CFI, EPCAM, SERPINA1, PTP4A3, GAB2, HMGB3, KLK10, NDRG1, SULF1, CXCL14, LIMCH1, ASPA,
ELOC, MAFB, DDX3Y, SCGB1D2, MAP7, EDN1, DYSF, C1S, CHST15, SLC38A1, TPSAB1, AKR1C2, STX3, CCN1, SERINC5, THBS2, SCRG1, RBP4, AMACR, PPP1R3C, ATF3
